Gene set: Amsacrine
Species: Homo sapiens
Database: Enrichr library LINCS L1000 Chem Pert Consensus Sigs
Set type: genes differentially expressed after treatment with a drug or compound
Resource: https://maayanlab.cloud/sigcom-lincs/#/Download

Up-regulated or higher (245):
ABAT, ABLIM1, ADAMTS1, ADO, AEN, AIM2, ALDH5A1, ALOX5, ANKRA2, ANXA4, APOBEC3G, APOL2, AREG, ARHGEF3, ARMCX6, ASS1, ATF3, ATF5, ATP6V1D, ATP6V1E1, BAX, BCL2L1, BCL3, BEX3, BEX4,
BHLHE41, BIK, BIRC3, BLCAP, BMP7, BTG2, BTG3, CAMK2N1, CCDC90B, CCL20, CD52, CD9, CDKN1A, CES2, CFB, CHAC1, CLDN1, CLU, COPS8, CSTA, CX3CL1, CXADR, CXCL13, CXCL2, CXCL8,
CYB5R1, CYFIP2, DAXX, DDB2, DDIT3, DDT, DDX60, DEFB1, DGKA, DRC9, DSP, DUSP14, DUSP3, ECM1, EEF1A2, EGR2, EPHA2, EPS8L2, ETHE1, F2RL1, F5, FAM131A, FAS, FDXR, FEZ1,
FHL1, FHL2, FOSB, FOSL1, FOSL2, FUCA1, FXYD3, GADD45A, GCH1, GCHFR, GDF15, GJA1, GMPR2, GOLGA8A, GPR87, GPX1, GSDME, GSPT2, GSS, HBEGF, HDAC9, HERC5, HERC6, HLA-B, HLA-F,
IER5, IFI27, IFI44, IFI44L, IFI6, IFIH1, IFIT1, IFIT3, IFITM1, IFT25, IL1A, IL1B, IL1RN, IL32, IMPA1, INPP1, IRF7, IRF9, ISG15, ISG20, ITGA3, ITGB4, JAG1, JAM2, KLK10,
KRT13, KRT14, KRT16, KRT17, KRT23, KRT5, KRT6A, KRT6B, KYNU, LAMB3, LAMC2, LAMP3, LARP6, LGALS3BP, LIMK2, LRRN3, LTB, LY6D, LY96, MAF, MAFF, MDM2, MICALL1, MS4A1, MX1,
MX2, MXRA7, MYBPC1, MYL6B, NAT1, NDUFB1, NELL2, NEU1, NFKBIA, NSG1, OAS1, OAS2, OAS3, OPTN, OXA1L, P4HTM, PDGFA, PDLIM4, PERP, PHLDA2, PHLDA3, PI3, PLK2, PLK3, PLTP,
PLXNB2, PMAIP1, PNP, POLD4, POLR2L, PPIF, PRAF2, PRNP, PSMB8, PSMB9, PTGS2, R3HDM4, RAMP1, RASSF2, RBCK1, RBKS, RBM34, REG1A, RELB, RPS27L, RPS6KA1, RRAD, RSAD2, RTP4, RYR1,
S100A2, SAMD9, SAT1, SCAND1, SDC4, SEL1L3, SERPINB5, SESN1, SGK1, SIK1, SLC35E3, SLFN12, SP110, SPATA20, SPRR1A, SPRR1B, SPRR2B, SPRR3, TAP1, TCEAL1, TCIM, TERF2IP, TIGAR, TIMM8B, TKTL1,
TMEM134, TNFAIP1, TNFAIP3, TNFRSF10B, TNFRSF12A, TOB1, TP53I3, TP63, TRIAP1, TRIM21, TRIM22, TRIM29, TUBB2A, UPP1, UQCR11, VAMP1, WSB2, YPEL5, ZBED2, ZMAT3

Down-regulated or lower (246):
ELANE, GABRP, ACSL1, PHGDH, TGM2, TMPO, CXCL12, CEACAM8, PBK, TFPI, MELK, HAS2, RAD23B, MAP7, MCM10, SERBP1, HBD, AZGP1, KIF4A, BUB1, BUB1B, ITGA4, ARL6IP1, RNF130, CHD7,
ECPAS, INSM1, SLC39A8, DPYD, TMSB15A, AUTS2, ENPP2, AMD1, SLC29A1, FOXM1, PMP22, TRIM28, SEMA4D, AMMECR1, NEIL3, NEK2, ZMIZ1, STAG1, TPM4, DBF4, CENPA, KIFC1, DEPDC1, MEIS2, TFF3,
ME1, FAM171A1, CPM, CKAP4, PROM1, HNRNPR, YME1L1, BCHE, CDCA8, KIF14, LBR, PIMREG, CA12, FERMT2, RACGAP1, MS4A3, ELOVL6, CEP55, ARID1A, HNRNPA3, PLPP3, FAM13A, G6PD, KIF11, MMP9,
TBL1X, MGP, VPS13A, ASCL1, PYCR1, EML4, MYH11, PTP4A2, MBNL1, PAXIP1, HMG20B, TARP, ENG, KIF15, ANP32B, RAB20, NR2F2, CNN3, USP3, GTSE1, CDKN3, TUBGCP3, CREB3L2, DDX39A, USP7,
A2M, MDFIC, MAGEA6, TOP2A, LEPR, TACC3, SPC25, TIMP3, NUP205, SMC4, KIF23, TCERG1, CALML5, SOX11, NCAPH, PIAS1, CCNA2, RAB8A, NCAPG2, HJURP, YES1, SNRPA, KPNA2, GAL, TBL1XR1,
LPCAT1, SPAG5, HMMR, XYLT1, MYC, LMNB2, KIF20A, ARHGAP11A, ELF5, NDC80, PTGIS, ALDH1A1, HNRNPM, CRLF1, TMEM109, RARRES1, CIT, SLC3A1, TPX2, MKI67, AURKA, PCOLCE2, BIRC5, INSIG1, LPL,
IGFBP5, FUS, GCLM, MAGEA3, MTDH, HSPA1A, CENPE, PHACTR2, OLFM4, LTF, NCAPG, NRP1, SFPQ, UBE2C, UGP2, PSRC1, PTTG1, TOX3, PRMT1, TXNRD1, FRZB, PLK1, OIP5, TAGLN, IRX5,
NPR3, ACSM3, CDC20, TOP2B, NSD2, RAD21, MAP3K4, RAP2A, LMNB1, SAP30, TROAP, FZD2, C1QA, HNRNPA2B1, TM9SF3, EFEMP1, HNRNPD, KIF18B, CALR, KIF18A, HMGB2, PRC1, SLIT2, KDM1A, HSPD1,
TTK, FNDC3B, C1QB, NETO2, ADGRF5, NOTCH2, SEC63, UBE2S, SORBS2, ESPL1, BCLAF1, CKAP5, MAP3K5, NAA15, FAM3C, TCF7L2, TBCD, CENPF, IMPA2, CDCA3, FAP, WWTR1, HMGB1, ANP32E, NDNF,
RHOBTB3, SCD, CCNF, ABCA8, ASPM, POSTN, PPP2R5E, CCNB2, CDC25C, ECT2, DHCR7, PTGES3, MAD2L1, FBL, PDGFRA, GPSM2, FASN, LAMA4, PTCH1, DLGAP5, GRB14
